# Therapeutic interventions modeled ipscs patient, PMC6873655 (Table1)

Organism: Homo sapiens
Source: Enrichr library Table Mining of CRISPR Studies
Set type: hits from tables of published CRISPR screens

Genes (9):
AGXT, FAH, G6PC1, GAA, LDLR, NPC1, POLG, SERPINA1, SLC25A13

Study: PMC6873655
